Organism: Homo sapiens
Source: DSigDB
Evidence: expression signature from Connectivity Map microarrays

Down in HL60 cells (2):
- CCL2 (C-C motif chemokine ligand 2)
- ABCA1 (ATP binding cassette subfamily A member 1)

Up in HL60 cells (14):
ADORA3 AREG CCL20 CD163 FKBP5 FLT3 IL13RA1 IL1R2 KLF9 PER1 RHOH SDC2 TPST1 TSC22D3

Down in PC3 cells (2):
APP, TAF15

Up in PC3 cells (1):
HAL

Compound: repaglinide
